Organism: Homo sapiens
Source: Harmonizome dataset NIBR DRUG-seq U2OS MoA Box Gene Expression Profiles
Set type: drug perturbation
Association: gene-drug perturbation associations by differential expression of gene following drug perturbation
Measurement: gene expression by RNA-seq

Increased expression (27):
- UBA1 (ubiquitin like modifier activating enzyme 1)
- LGALS3BP (galectin 3 binding protein)
- SIVA1 (SIVA1 apoptosis inducing factor)
- PDLIM4 (PDZ and LIM domain 4)
- RABAC1 (Rab acceptor 1)
- MYDGF (myeloid derived growth factor)
- SNRPB (small nuclear ribonucleoprotein polypeptides B and B1)
- RPS15A (ribosomal protein S15a)
- TECR (trans-2,3-enoyl-CoA reductase)
- FAAP20 (FA core complex associated protein 20)
- TIMP1 (TIMP metallopeptidase inhibitor 1)
- MPG (N-methylpurine DNA glycosylase)
- MVP (major vault protein)
- COX8A (cytochrome c oxidase subunit 8A)
- PPIB (peptidylprolyl isomerase B)
- HSD17B10 (hydroxysteroid 17-beta dehydrogenase 10)
- S100A6 (S100 calcium binding protein A6)
- MAGED2 (MAGE family member D2)
- COX7C (cytochrome c oxidase subunit 7C)
- SCAND1 (SCAN domain containing 1)
- DPM2 (dolichyl-phosphate mannosyltransferase subunit 2, regulatory)
- ISG15 (ISG15 ubiquitin like modifier)
- NAT14 (N-acetyltransferase 14 (putative))
- S100A2 (S100 calcium binding protein A2)
- RPL18A (ribosomal protein L18a)
- POLD4 (DNA polymerase delta 4, accessory subunit)
- CIB1 (calcium and integrin binding 1)

Decreased expression (35):
TPM1 RBM3 BCL2L13 HMGN2 ACTG1 RPS12 NFKBIA CHSY1 DDX5 TCP11L1 EIF1 DHRS2 MTHFD2 RAI1 UBE2H EIF4EBP1 YBX1 SEMA3C RPL32 MDC1 GTF3C2 DARS2 STX12 NDUFAF6 TAOK1
OLA1 MAN2A1 CCDC3 CCDC127 DDX3X TRMT10C RAB9A RAN ANXA7 ANO2

Gene list: BC-25-VR48_1uM
Dose=1uM, N-[(2R,6R)-2,6-dimethylpiperidin-4-yl]-4-(7-fluoro-1H-indol-3-yl)pyrimidin-2-amine, IKBKB inhibitor targeting IKBKB (Novartis, 57936179)
Link: https://pubchem.ncbi.nlm.nih.gov/compound/57936179
